Screen: Tumor cell response to immune checkpoint blockade in primary melanoma cell line, TIL (Tumor Infiltrating Lymphocyte) co-culture 1 Ratio of effector cells/target cells
Species: Homo sapiens
Database: BioGRID ORCS
Description: Hit genes are those whose KO results in increased proliferation in the presence of co-cultured T-cells. Perturbation of the gene confers immune evasion.
Cells: primary melanoma cell line (Melanoma Cell Line)
Setup: T cell exposure, 17 Days, TIL (Tumor Infiltrating Lymphocyte) co-culture 1 Ratio of effector cells/target cells
Phenotype: cell proliferation
Library: ICR (Immune Checkpoint Inhibitor) Targeted Library (CRISPRn, knockout, Cas9)
Format: Pool, positive selection
Genes scored: 248
Analysis: MaGeCK
Hit criterion: Score.2 (p-Value) < 0.05
Study: Frangieh CJ (2021), PMID 33649592

Hits (15):
- TUBB (tubulin beta class I): MaGeCK Score 0.00101
- CD47 (CD47 molecule): MaGeCK Score 0.00124
- PPA1 (inorganic pyrophosphatase 1): MaGeCK Score 0.00302
- FSTL3 (follistatin like 3): MaGeCK Score 0.00504
- PFDN4 (prefoldin subunit 4): MaGeCK Score 0.00531
- GSEC (G-quadruplex forming sequence containing lncRNA): MaGeCK Score 0.00704
- IFNGR2 (interferon gamma receptor 2): MaGeCK Score 0.00905
- CSPG4 (chondroitin sulfate proteoglycan 4): MaGeCK Score 0.0114
- RAB27A (RAB27A, member RAS oncogene family): MaGeCK Score 0.0123
- TTLL1 (TTL family tubulin polyglutamylase complex subunit L1): MaGeCK Score 0.0131
- STAT1 (signal transducer and activator of transcription 1): MaGeCK Score 0.0131
- JAK2 (Janus kinase 2): MaGeCK Score 0.0147
- IFNGR1 (interferon gamma receptor 1): MaGeCK Score 0.0171
- CYP27A1 (cytochrome P450 family 27 subfamily A member 1): MaGeCK Score 0.0177
- HLA-A (major histocompatibility complex, class I, A): MaGeCK Score 0.019
